Set: Gallic acid (hydrate)_NCI-H23
Species: Homo sapiens
Database: Harmonizome dataset Tahoe Therapeutics Tahoe 100M Perturbation Atlas
Description: Gallic acid (hydrate) perturbation in NCI-H23 cell line (Tahoe Therapeutics)
Set type: drug perturbation
Association: gene-drug perturbation associations by differential expression of gene following drug perturbation
Measurement: gene expression by RNA-seq

Increased expression (100):
- AKAP12 (A-kinase anchoring protein 12)
- HSP90AB1 (heat shock protein 90 alpha family class B member 1)
- HSP90B1 (heat shock protein 90 beta family member 1)
- HSPA5 (heat shock protein family A (Hsp70) member 5)
- ERRFI1 (ERBB receptor feedback inhibitor 1)
- KTN1 (kinectin 1)
- VIM (vimentin)
- CANX (calnexin)
- HSP90AA1 (heat shock protein 90 alpha family class A member 1)
- GFPT1 (glutamine--fructose-6-phosphate transaminase 1)
- ERO1A (endoplasmic reticulum oxidoreductase 1 alpha)
- TPM3 (tropomyosin 3)
- RPS8 (ribosomal protein S8)
- MDGA2 (MAM domain containing glycosylphosphatidylinositol anchor 2)
- PDIA3 (protein disulfide isomerase family A member 3)
- AEBP2 (AE binding protein 2)
- MCL1 (MCL1 apoptosis regulator, BCL2 family member)
- SYNE2 (spectrin repeat containing nuclear envelope protein 2)
- PDIA6 (protein disulfide isomerase family A member 6)
- RPL23 (ribosomal protein L23)
- PTMA (prothymosin alpha)
- NPM1 (nucleophosmin 1)
- HSPD1 (heat shock protein family D (Hsp60) member 1)
- EEF1A1 (eukaryotic translation elongation factor 1 alpha 1)
- PDIA4 (protein disulfide isomerase family A member 4)
- GOLGB1 (golgin B1)
- GAPDH (glyceraldehyde-3-phosphate dehydrogenase)
- DSPP (dentin sialophosphoprotein)
- ENO1 (enolase 1)
- CALR (calreticulin)
- GBE1 (1,4-alpha-glucan branching enzyme 1)
- DST (dystonin)
- DNAJA1 (DnaJ heat shock protein family (Hsp40) member A1)
- HNRNPA2B1 (heterogeneous nuclear ribonucleoprotein A2/B1)
- RPS6 (ribosomal protein S6)
- BNIP3L (BCL2 interacting protein 3 like)
- SET (SET nuclear proto-oncogene)
- PRELID2 (PRELI domain containing 2)
- ZSWIM6 (zinc finger SWIM-type containing 6)
- DNAJC5 (DnaJ heat shock protein family (Hsp40) member C5)
- PHF3 (PHD finger protein 3)
- XPOT (exportin for tRNA)
- HSPA8 (heat shock protein family A (Hsp70) member 8)
- RPL37A (ribosomal protein L37a)
- HYOU1 (hypoxia up-regulated 1)
- MT2A (metallothionein 2A)
- AKAP9 (A-kinase anchoring protein 9)
- EIF5B (eukaryotic translation initiation factor 5B)
- KRT18 (keratin 18)
- WWOX (WW domain containing oxidoreductase)
- RPL3 (ribosomal protein L3)
- RPS19 (ribosomal protein S19)
- EIF4G3 (eukaryotic translation initiation factor 4 gamma 3)
- EPRS1 (glutamyl-prolyl-tRNA synthetase 1)
- NAP1L1 (nucleosome assembly protein 1 like 1)
- HOMER1 (homer scaffold protein 1)
- GARS1 (glycyl-tRNA synthetase 1)
- HNRNPU (heterogeneous nuclear ribonucleoprotein U)
- ZCCHC7 (zinc finger CCHC-type containing 7)
- RPS3 (ribosomal protein S3)
- P4HB (prolyl 4-hydroxylase subunit beta)
- UAP1 (UDP-N-acetylglucosamine pyrophosphorylase 1)
- INTS6 (integrator complex subunit 6)
- SETX (senataxin)
- MYH9 (myosin heavy chain 9)
- ASPH (aspartate beta-hydroxylase)
- DDIT3 (DNA damage inducible transcript 3)
- BZW1 (basic leucine zipper and W2 domains 1)
- VCP (valosin containing protein)
- BIRC3 (baculoviral IAP repeat containing 3)
- DNAJC10 (DnaJ heat shock protein family (Hsp40) member C10)
- BNIP3 (BCL2 interacting protein 3)
- RPS27 (ribosomal protein S27)
- HNRNPA3 (heterogeneous nuclear ribonucleoprotein A3)
- SESN2 (sestrin 2)
- TTC3 (tetratricopeptide repeat domain 3)
- CSNK1A1 (casein kinase 1 alpha 1)
- RPL26 (ribosomal protein L26)
- PTP4A2 (protein tyrosine phosphatase 4A2)
- C6orf62 (chromosome 6 open reading frame 62)
- PRPF40A (pre-mRNA processing factor 40A)
- TOP2B (DNA topoisomerase II beta)
- RPL17-C18orf32 (RPL17-C18orf32 readthrough)
- DCAF10 (DDB1 and CUL4 associated factor 10)
- MAP1B (microtubule associated protein 1B)
- HSPA9 (heat shock protein family A (Hsp70) member 9)
- ZBTB1 (zinc finger and BTB domain containing 1)
- MSH6 (mutS homolog 6)
- PPIB (peptidylprolyl isomerase B)
- WNK1 (WNK lysine deficient protein kinase 1)
- YWHAB (tyrosine 3-monooxygenase/tryptophan 5-monooxygenase activation protein beta)
- ARFGEF3 (ARFGEF family member 3)
- YBX1 (Y-box binding protein 1)
- GDI2 (GDP dissociation inhibitor 2)
- MDM2 (MDM2 proto-oncogene)
- RPS17 (ribosomal protein S17)
- ZDBF2 (zinc finger DBF-type containing 2)
- KIF5B (kinesin family member 5B)
- DDX1 (DEAD-box helicase 1)
- ZFC3H1 (zinc finger C3H1-type containing)

Decreased expression (100):
GRAMD1B, THSD4, TFPI2, OSMR, IGF1R, PHLDB2, EML4, PDE10A, RICTOR, IGF2, TANC2, LATS2, SMAD3, NCOA7, TRIO, POLR2A, SMURF2, NF1, BASP1, PTK2, PNPT1, RAB7A, ADAR, EGR1, IMMP2L,
ZBTB20, MKLN1, SBF2, CAPZA1, PABPC1, PRRC2B, RBM39, RNF213, TMSB10, WSB1, CDK17, ZFAND3, ZMYND8, MTHFD1L, SEMA3C, TAS2R14, KLF6, PTPRF, SLC2A3, IGF2BP3, CLIP1, EIF4A1, DNAH14, SRGAP1, ARID2,
CSGALNACT1, CCND1, ZNFX1, KDM3A, UBE2H, ITSN1, USP34, RIGI, PARP14, CMSS1, ASAP1, HMGA2, TUBB, TAPBP, TXNRD1, EXOC4, PFN1, ETV6, ATP5F1B, NABP1, RYR3, TFPI, RASSF8, PHIP, BIRC6,
TM4SF1, ANKRD28, RUNX1, RAD51B, H1-0, FLNA, ADGRG6, YBX3, SLC4A7, PTPN12, LUC7L2, RERE, ICAM1, R3HDM1, BMPR2, CCDC91, DCUN1D4, EXT1, ATG7, MED13L, GNB1, PCNX1, FUS, PLSCR1, SEMA4B
